BRD-K03549232
Homo sapiens, Harmonizome dataset LINCS L1000 CMAP Chemical Perturbation Consensus Signatures

Set type: small molecule perturbation
Association: gene-small molecule associations by differential expression of gene following small molecule perturbation
Measurement: gene expression by L1000 assay

Increased expression (201):
HNRNPA3, GDF10, SOX17, MAPK9, ATR, ZNF217, PGS1, PTH2R, ERC1, LIMS3, GPR20, KLK7, MCAM, BICD2, KCNH6, DUSP6, WWC3, ANKS1A, WDR77, SEC14L1, ATG3, IFNA6, RBM8A, MEIS1, AVL9,
LIMS1, SCNN1A, SLC34A2, KLK6, CHD9, DCHS2, KLK8, PCDH17, KIAA0040, OGFOD1, RAP1A, ASCC3, CYP26B1, PSG9, DOK5, FOXF1, RCBTB1, SEM1, ADGRA2, HOXD1, SPIN1, CDC42BPA, ARFGEF1, HSD17B8, HOXB6,
ADAM19, HTATSF1, OR2F1, SLC20A1, TRIO, SPRY4, DYNC1LI2, FADD, OR2H1, CCND1, DEFB4A, KCNJ2, TEAD3, HELZ, ZNF154, CASP8, VPS13C, SPRY1, REV1, GUCY1A2, ALDH1A3, SPON1, BRD7, ETV5, CCNJL,
KCNB2, HEY2, SCGB2A1, ALPK1, LDB2, IL3, RNF4, WT1-AS, NUP93, CARD10, SERPINA6, PSMD5, SLC24A2, GAB2, IL36G, NOL10, PDE3A, SEH1L, OPA1, HADHB, YTHDC2, COQ9, DSG3, ACTB, CD226,
NIPSNAP3B, RAPGEF5, WDR3, MMP26, SMC3, OR2C1, LAMA2, GNG12, CHODL, UBE2D2, DDX19A, GNAT2, LPP, ATP6V1B1, SLC25A24, FBXW4P1, CEP170, SPRY2, MFAP4, CCNA1, HUNK, KCNK15, ZNF611, FKTN, HNRNPK,
PTPN2, RARRES2, FBXW2, CDH5, KRT1, SCN11A, CLIC5, EIF3M, TMEM212, MRAP, ATP5PB, THSD4, RASSF2, OGDHL, INHBB, CHCHD3, SPG11, ARHGEF40, MUC16, IQSEC3, MACF1, TMEM143, KISS1, SCAF11, APPBP2,
ZMAT3, FTO, CLIP1, GALNT6, FTSJ1, BICD1, LSM5, MECOM, PPA1, SUCLA2, SECISBP2, ETV6, MED13, PRKAR1A, ADCYAP1R1, STAB1, DCHS1, LARP4B, TASL, FH, PDS5A, DKK2, PRKCI, WNT11, NOLC1,
KCNA1, FGF18, FAM13B, RCAN2, NEDD4, PSG1, IGF2BP2, MECP2, LGALS3BP, RAB7A, PIK3R4, CDH8, FAM107A, SLC26A2, CP, MED1, PGRMC1, PXDN, MYBPC2, CHSY1, SFSWAP, USP10, TRIM10, SLCO1A2, BMS1,
DNAH2

Decreased expression (175):
PYCR1, P2RX2, LTF, SETMAR, MNX1, RNASEL, TMED3, RGS2, SIDT1, CAMP, BMP8A, GCHFR, RIBC2, CGGBP1, CENPM, MYL1, FAM53B, PGD, CEP290, NKX2-5, SLC26A10P, RECQL4, S100P, TXN2, AGR2,
KDELR2, POLR2L, TMEM45A, STAG3, FBRS, WDR25, AGPAT3, VRK3, SOD1, DBF4, PDE8B, DGKD, MARS1, EIF2AK2, CD83, FOXG1, ZDHHC4, CLIC3, ATP6V1F, DEFA4, CCPG1, IBSP, MTMR12, DEDD, CPD,
CENPA, NPL, FURIN, ITCH, DCTN2, SEC13, DRG1, INPP5J, CXCL3, PAX9, POLDIP3, CARS1, SLC1A5, SEMA6C, SNX11, GPX4, APH1B, GCNT2, GMDS, PKMYT1, RABGAP1L, ZNF37BP, GLUL, GABPA, DTX3,
MLLT3, POLR2F, GNG4, CTPS2, ADAP1, FGFR3, RHAG, PRKCZ, ZFX, ELP5, DDI2, IGHMBP2, P4HA2, UGGT1, RXRA, MTARC1, COCH, CYBRD1, NAXD, ZBTB48, YIPF2, RPS28, DPF1, PTOV1, MGAT4A,
EIF4EBP1, TREM1, NDC1, SLC37A1, ZNF16, MKRN2, POLE, PEX11A, PIMREG, MVD, ZNF117, PLOD2, MAGEB2, VKORC1, AMBN, AARS1, NADK, DOLPP1, CWH43, RANGAP1, ETNK1, GCAT, DEXI, KIF18A, CTDSP2,
PIK3R1, INTS5, TSPAN13, SLC3A2, PTCRA, SRRD, MS4A3, HEXA, CT55, NCAM1, INTS6, PLK1, PLPPR2, GGA2, TMC5, ASMT, PPP1R3C, HTR6, FAM117A, KCNMB1, HBQ1, DEF8, NCAPH2, VILL, POFUT2,
RPL10L, DXO, MIOS, PLA2G10, ARL8B, ABCB7, EMC9, POLB, P3H2, JTB, ING1, PRKRIP1, SLC25A6, BTD, CCDC88C, SBF1, ZFPL1, SCAMP2, MEPE, CYB5R3, SZRD1, ILK, BLVRB, KPTN, MYD88
